Organism: Homo sapiens
Source: Harmonizome dataset Tahoe Therapeutics Tahoe 100M Perturbation Atlas
Set type: drug perturbation
Association: gene-drug perturbation associations by differential expression of gene following drug perturbation
Measurement: gene expression by RNA-seq

Increased expression (100):
ITGA2, MEF2A, VCL, LMO7, NRIP1, PHLDB2, DOCK5, MYOF, RAI14, ASAP2, ADAMTS16, LOXL2, MEGF6, PLAT, ST3GAL6, ANKIB1, CAPRIN2, AHNAK2, FOXO1, FRMD6, RASA3, FAM107B, OSMR, CUL4B, NRG1,
MICAL2, KIF16B, CEMIP, NAV2, LGR4, PPIP5K2, EHF, SLC4A7, PDLIM5, ARHGAP23, ZC3H12C, PPARG, FNIP1, ALDH1A3, BMAL2, NCOA3, CYP1B1, DGKD, MYO9A, MYH9, ABI3BP, ADAM19, ANKH, ARHGEF10, COG3,
SLC45A4, MBNL1, MINDY2, AOPEP, C4BPB, IQCJ-SCHIP1, PER3, SLC5A3, COG6, ZCCHC7, NLRP1, BNIP3L, NTSR1, MUC5AC, LPAR1, LRRC8C, PDGFB, FAM114A1, ARHGAP29, SEPTIN9, PRAG1, SIPA1L3, AVL9, PTPN1, PARP4,
AKAP9, MN1, URI1, ITPRID2, LAMC2, ITPR3, IKBKB, KDM7A, PDIA5, DDB2, DNAH5, TMF1, PALM2AKAP2, ESCO1, PRELID2, RPS6KA2, SZT2, GPR176, COL5A1, GOLGB1, SLC35F3, LAMC1, MAST4, SYNJ2, KLF7

Decreased expression (100):
TIMP3, GAPDH, B2M, PTMA, CD55, RPS21, RPS6, TPT1, POTEF, TMSB10, RPS8, LMNA, S100A10, RPL11, RPLP2, HLA-B, RPS13, GNAS, ENO1, KRT17, MT2A, RPL37, RPLP1, CAV1, IFITM3,
RPS24, YWHAB, TMSB4X, ZC3HAV1, LDHA, RPS19, S100A9, RPL23, RBM39, ANXA2, HSP90AA1, RPS25, DSTN, RPS3, RPL34, HSPD1, DPYD, HSP90AB1, IFITM1, HSPG2, RPL5, CLU, RPL37A, RPS12, ANXA1,
RPL26, NAP1L1, RPL19, PKM, PSMA7, IFI6, PDE4D, RPL12, PPDPF, NUCKS1, FTL, RPL35A, MARCKS, RPS14, RPLP0, S100A2, SH3BGRL3, RPL31, RACK1, S100A6, RPS27A, RPL8, LOC112694756, RPL27A, KRT14,
PRRC2C, RPL9, SLC25A5, IFI27, RPL7A, RPL35, YBX1, RPS23, GPRC5A, PFN1, S100A11, RALY, RPL17-C18orf32, ZNFX1, HLA-E, RPS4X, RPS20, RPL28, FOXP1, PGK1, EIF1, RPL36, RPS16, RPS29, IGF2

Gene list: Omeprazole (sodium)_Hs 766T
Omeprazole (sodium) perturbation in Hs 766T cell line (Tahoe Therapeutics)
